# Alprazolam-115 mg/kg in Corn Oil-Rat-Liver-5d

Organism: Rattus norvegicus
Source: Enrichr library DrugMatrix
Set type: genes differentially expressed in rat or human cells and tissues after a compound
Resource: https://ntp.niehs.nih.gov/drugmatrix/

Up-regulated or higher (319):
Cp, Higd2a, Rnase4, Cox5a, Acsl4, C1s, Baat, Nrbp2, Slc25a25, Khk, Srsf11, Gstm1, Gsta3, Ndufs6, Atf3, Gadd45a, Pls3, Tmem205, Cyp3a23-3a1, Psma6, Glod5, Txn1, Cxcl12, Uqcrh, Slc25a30, Tmem218,
Serpini2, Hmgcs1, Col18a1, Sod1, Cd74, Cops9, Uox, Il1a, Selenop, Fzd5, Cox14, Apoa1, Serpina10, RGD1564906, Dusp5, Fos, Mag, Clec4f, Retsat, UGT1A6, Ghdc, Sub1, Man1a1, Sts, Itih4,
Atp5f1c, Pgrmc1, Cyp8b1, Fabp1, Pdk4, Adi1, Hrg, Hmox1, Sar1b, Gdf15, C4bpb, Pabir1, Tsc22d1, Rrp7a, Cyp3a18, H1f0, Pon2, Fh, Pecr, Psmb4, Hypk, Popdc2, Chka, Hadh, Mgmt,
Mfsd2a, Nudt7, Ppp1r3c, Gsr, Grpel1, Rcl1, Jun, Msrb1, Nlgn2, Clpx, Gcgr, Dnase1l3, Parp16, Ifrd1, Slc37a4, Cpq, Cyp51, Decr1, Ppm1b, Vps51, Mbl1, Ppp4r3a, Atp5mf, Dusp2, Acta2,
Timm23, Selenow, Hacl1, Perp, Ephx2, Enpp3, Klf6, Zfp36l1, Lamp1, Cth, Eif5, Fbxo9, HSD3B, HIST1H4B, Rnf139, Gsta2, Mrps5, Gls2, Pld2, Acadm, Ndfip1, Azgp1, Txnip, Sult1b1, Hhex,
Cyp2e1, Rps17, Adtrp, Mrps35, Sccpdh, Sult1e1, LOC120101643, Amacr, Cpt1a, Akap4, Rnf7, Oaf, Dmgdh, Ctss, Mif, Lamtor2, Btg2, Hebp1, Acox2, Rnf19a, Kcna2, Gclc, Auh, Ephx1, Rab5if,
Serpina3c, Lipc, Atp5pb, Ahcy, Hspa8, Hprt1, Acadl, Ugdh, Mat1a, Cbs, Tmem150a, Herpud1, Zfp36, Bkgd, Hmgcr, Cyp2j3, Ehhadh, Ubqln1, Ang, Ces1c, Stip1, Gstt3, Chst10, Atp5po, Mfn2,
Acadvl, Rdh7, Akr7a3, Ccl6, Aox1, Ndufb7, C1qa, Akr1d1, Ttn, Cast, Stbd1, Erlin1, Sod2, Katnbl1, Aldh3a2, Dstn, Il1rap, Tbca, Adh1c, Nudt4, Dpyd, Cyp2c6, Cmbl, Vps29, Psmb3,
Bag3, Rbbp7, Tsc22d3, Ebpl, Emc3, Pnp, Junb, Tm4sf4, Crot, Ier2, Ctbs, Icam1, Bhlhe40, Acaa2, Net1, Scn4a, Fmo5, Pnrc1, Adh4, Crat, Slc27a2, Helz2, Mrpl18, Srsf5, Ldlr,
Mtarc1, Uqcrc2, Inhbe, Kmo, C3, Plk2, Canx, Tpsb2, Alas1, Hp, Upb1, Serpina3n, Nubp1, Cyp2a2, Tmt1a, Psma4, Fbp1, C4bpa, Capn15, Atp5f1a, Ddx27, Nfe2l2, Lrp11, Foxa2, Pbld1,
Slc25a20, Tmem14c, Chmp5, Gclm, Psme1, Pck1, Pccb, Adora3, Plg, Nlrp6, Gnai3, Tmbim6, Apoe, Egr1, Psmb2, Cpt2, Npm1, Park7, Slc6a13, Akr1c14, Clu, Cdc50a, Pex5, Nop53, Bsg,
Klkb1, Enpep, Serpina3m, Insig2, Tmem223, Unc50, Rnf5, Ccl22, Ugt2b15, Mrpl32, G6pc1, Idi1, Ggh, Msmo1, Cept1, Nme1, Plekhb1, Cyb5a, Babam2, Hmga2, Rida, Id2, Bola1, Mrpl16, Uqcc2,
G0s2, Fgf9, Mmp2, Hadhb, Spp2, Tmem256, Tsku, Vegfa, Pop5, Sult2a1, Prkd3, Prdx1, Acox1, Scp2, Apoc1, Cebpa, Vtn, Eci3

Down-regulated or lower (281):
A2m Aadat Abcb11 Abcc2 Abcc6 Abhd2 Acaa1b Acly Acp2 Acy1 Adipor2 Agxt2 Akr1a1 Alad Alb Ammecr1l Apcs Apoa2 Apoa5 Arg1 Arl8b Asgr1 Asgr2 Asic3 Tat
Atp5mc1 Atp5mc2 Atp5mc3 Atp6v0b Avpr1a Bri3 Bzw1 C1qbp C9 Ca3 Ca5a Calm2 Cavin3 Cd302 Cdc42 Cdh1 Cdo1 Cela1 Cfi Ciapin1 Cideb Cisd1 Cldn3 Cnppd1 Col4a1
Copa Cops4 Copz1 Cpb2 Cpn1 Cr1l Creld2 Cul3 Cxxc5 Cyp17a1 Cyp1a2 Cyp2c11 Cyp2c22 Cyp2f4 Cyp4f6 Ddc Ddx6 Depp1 Dgat2 Dhrs1 Dio1 Dpys Dynll2 Ebp Echs1
Eef1b2 Egfr Ei24 Eif2s2 Eif4e2 Eif4g2 Enpp1 Enpp2 Erp29 Esd Ethe1 F10 F5 Fabp7 Fads1 Fam98a Fasn Fbxw5 Fcf1 Fcna Flna Fmo1 Ftcd Fth1 Gabarap
Gamt Gars1 Gbe1 Gc Gk Glul Gnmt Grhpr Gspt1 Gucy1b2 Haao Hsd17b2 Hsd17b6 Hspa5 Ibsp Immt Isca2 Itih3 Ivns1abp Jade1 Kdelr2 Lamp2 Lamtor1 Ldha Lman1
LOC100125365 LOC366772 LOC679725 Lrp1 Lrp6 Lsr Lypla2 Manf Map2k5 Mavs Mgst1 Mpnd Mpst Mrfap1 Mrps16 Mrps24 Mrps7 Mst1 Mvd Myadm Napa Ndufaf8 Ndufb5 Ndufs7 Nipsnap1
Nit1 Nit2 Nme2 Nrep Nsdhl Orm1 P4hb Pacc1 Pah Papss2 Pdia3 Pdia4 Pemt Pfkfb1 Pgam1 Phb2 Pkig Plin3 Plpbp Plpp3 Plpp5 Pmvk Pnpla2 Pon1 Ppa1
Ppif Ppp2r1b Prdx4 Prg2 Prlr Proc Prodh2 Psma1 Psmb7 Psmg1 Pts Pttg1ip Pxmp2 Pyroxd2 Qprt Rad23b Rarres2 Rbbp6 Rbis Rbp1 Rbpms2 RGD1561181 RGD1565157 Rmnd5a Rnf10
Rpl10a Rpl23 Rpl29 Rpl39 Rpl6 Rps15 Rps19 Rps20 Rps3a Rps6 Rps8 S100a9 Samm50 Sdf2l1 Sdhb Sds Sec22b Sec23b Secisbp2l Serp1 Serpina11 Serpind1 Serping1 Sert1 Sf3b2
Shmt2 Slc10a1 Slc22a18 Slc22a7 Slc25a3 Slc34a2 Smim14 Smpd1 Snw1 Snx3 Snx5 Sparc Spcs3 Srd5a1 Ssr1 Ssr2 Stac3 Stap2 Stat3 Stau1 Stmn1 Stmp1 SULT1C1 Sumo3 Swi5
Sypl1 Tacr1 Tcp1 Tfam Tfrc Thada Tmed10 Tmed7 Tmed9 Tmem147 Tmem176a Tmem97 Tnfrsf9 Tomm22 Tpt1 Trappc1 Trappc13 Tst Tuba1b Tubb4b Ube2b Ube2z Ubl4a Ufsp2 Urah
Urod Uso1 Usp5 Vkorc1 Wfdc2 Xpo7
